Organism: Homo sapiens
Source: Harmonizome dataset Carcinogenome Chemical Perturbation Carcinogenicity Signatures
Set type: small molecule perturbation
Association: gene-small molecule perturbation associations by differential expression of gene following small molecule perturbation
Measurement: gene expression by L1000 assay

Increased expression (35):
- CNPY3 (canopy FGF signaling regulator 3)
- PRR7 (proline rich 7, synaptic)
- NOSIP (nitric oxide synthase interacting protein)
- GHR (growth hormone receptor)
- VAV3 (vav guanine nucleotide exchange factor 3)
- TIMM17B (translocase of inner mitochondrial membrane 17B)
- LOXL1 (lysyl oxidase like 1)
- MRPL11 (mitochondrial ribosomal protein L11)
- KDM5D (lysine demethylase 5D)
- CCNF (cyclin F)
- EIF1AY (eukaryotic translation initiation factor 1A Y-linked)
- CPSF4 (cleavage and polyadenylation specific factor 4)
- SLCO4C1 (solute carrier organic anion transporter family member 4C1)
- ZNRF2 (zinc and ring finger 2)
- GTPBP8 (GTP binding protein 8)
- H2AZ2 (H2A.Z variant histone 2)
- USP9Y (ubiquitin specific peptidase 9 Y-linked)
- VPS51 (VPS51 subunit of GARP complex)
- TUBA3C (tubulin alpha 3c)
- CAPN1 (calpain 1)
- PCBP4 (poly(rC) binding protein 4)
- HNRNPC (heterogeneous nuclear ribonucleoprotein C)
- ANKRD36C (ankyrin repeat domain 36C)
- TNRC6B (trinucleotide repeat containing adaptor 6B)
- GOLT1B (golgi transport 1B)
- UBTF (upstream binding transcription factor)
- OTUB1 (OTU deubiquitinase, ubiquitin aldehyde binding 1)
- PTK2B (protein tyrosine kinase 2 beta)
- MRPL37 (mitochondrial ribosomal protein L37)
- ZNF205 (zinc finger protein 205)
- DDX3Y (DEAD-box helicase 3 Y-linked)
- FSD1 (fibronectin type III and SPRY domain containing 1)
- TFEB (transcription factor EB)
- UBXN6 (UBX domain protein 6)
- LSR (lipolysis stimulated lipoprotein receptor)

Decreased expression (15):
- LDHD (lactate dehydrogenase D)
- MSN (moesin)
- DNAJA3 (DnaJ heat shock protein family (Hsp40) member A3)
- VDAC1 (voltage dependent anion channel 1)
- CLPX (caseinolytic mitochondrial matrix peptidase chaperone subunit X)
- RBM28 (RNA binding motif protein 28)
- SCYL3 (SCY1 like pseudokinase 3)
- RHOA (ras homolog family member A)
- PUS7 (pseudouridine synthase 7)
- OXA1L (OXA1L mitochondrial inner membrane insertase)
- NUP205 (nucleoporin 205)
- KDM3A (lysine demethylase 3A)
- DNAJC2 (DnaJ heat shock protein family (Hsp40) member C2)
- CBR3 (carbonyl reductase 3)
- ZNF7 (zinc finger protein 7)

Gene list: CRCGN015_MCF10A.WT.HP_24H:A23
(4-chloro-2-methylphenoxy)acetic acid 35.53 um perturbation at 24 h in MCF10A.WT.HP (Carcinogenome)
